# adenosine triphosphate 5957 human GSE30903 sample 3219

Organism: Homo sapiens
Source: Enrichr library Drug Perturbations from GEO
Set type: genes differentially expressed after treatment with a drug or compound
Resource: http://www.ncbi.nlm.nih.gov/geo/

Up-regulated or higher (259):
ABHD3, ACSL5, ADGRE2, ADM, AHRR, AKAP12, ALOX5AP, AMIGO2, ANXA2P2, ANXA5, ARF4, ARL4C, ARL6IP1, ATP13A3, ATP1B3, B2M, BCL2A1, BIRC3, BNIP3L, BTG1, BZW1, C11orf96, CA1, CA2, CALM1,
CCL20, CCL22, CCL3, CCL4, CCR7, CD53, CD55, CD59, CD83, CD86, CDKN1A, CLDND1, CLEC5A, CLK1, COXFA4L3, CPA3, CPXM1, CREG1, CREM, CRLF2, CSF2, CXCL1, CXCL2, CXCL3, CXCL5,
CXCL6, CXCL8, CXCR4, CYTIP, DCAF6, DDIT4, DDX5, DNAJB11, DPM1, DUSP2, DUSP5, DYNLL1, DYNLT3, EBI3, EEF1A1, EEF1A1P9, EIF1, EIF1B, ENPP4, EREG, EVI2A, FAM107B, FCGR2A, FTH1, FTH1P5,
FTL, G0S2, GABARAPL2, GBE1, GIMAP7, GJA1, GLO1, GNG11, GPAT3, GPR137B, GPR171, GPR183, H2AZ1, HAS1, HBA1, HBB, HBD, HBEGF, HBG2, HCLS1, HERPUD1, HIF1A, HLA-A, HMGN2, HMOX1,
HUWE1, ID2, IDO1, IER3, IER5, IL1A, IL1B, IL1R1, IL23A, IL24, IL2RA, IL2RG, IL6, IL7R, INHBA, INSIG1, ITM2B, ITM2C, KLF10, KLHL2, KMT2E, KYNU, LAMP3, LAMTOR5, LAPTM4A,
LAPTM5, LOC285628, LOC728825, LPXN, LXN, MAFF, MALT1, MAP1LC3B, MAP2K1, METRNL, MICU2, MIR155HG, MIR22HG, MIR4435-2HG, MLLT11, MMP1, MMP10, MMP9, MORF4L1, MS4A7, MSMO1, MSN, MT-CO1, MT-CO3, MT-ND2,
MT-ND3, MYL12A, MYL6, NAMPT, NDUFB4, NEK7, NFIL3, NFKB1, NFKBIA, NFKBIZ, NINJ1, NPTN, NR4A2, OGFRL1, OLR1, OST4, PCNA, PDE4B, PFKFB3, PGF, PHLDA1, PILRA, PLA2G4A, PLA2G7, PLAT,
PLAUR, PMAIP1, PNRC1, PPBP, PPIF, PPP1CB, PPP1R15B, PRDX1, PRG2, PRKAR1A, PSMA1, PSMB4, PTGS2, PTP4A2, PTX3, QNG1, RAB31, RAB33A, RAB8B, RAB9A, RAC2, RBBP7, RFLNB, RFTN1, RGS1,
RGS18, RGS2, RHOH, RNF11, RNF149, RPS16, RPS25, RRM2, SAMSN1, SEC62, SELENOK, SELENOS, SELL, SERINC1, SERPINB2, SERPINB7, SERPINB9, SH3BP5, SKP1, SLC27A2, SLC7A11, SOD2, SPECC1L, SRP9, STAT4,
STK24, SUCNR1, TANK, TFPI, TFPI2, THBS1, TIMP1, TMA7, TMBIM6, TMEM120A, TMEM123, TMSB4X, TNFAIP3, TNFAIP6, TNFAIP8, TNFRSF1B, TNFSF4, TPT1, TRBC1, TRBV27, TREM1, TTC7B, TUBB2A, TUBB4B, TXN,
TXNIP, TXNRD1, UBB, UBC, VEGFA, WDR45B, WDR82, YWHAZ, ZSWIM6

Down-regulated or lower (341):
TNFSF10, RPL13, HLA-DRB5, RAB8A, MNDA, RPL39, GYPC, QARS, RPL14, RPL27A, PGAM1, IFITM2, NME1-NME2, SMYD3, SSB, HLA-DPA1, NUCLEOLIN, RPL5, PSMB8, EMB, RPL30, TPSAB1, PRMT1, EIF3CL, RPL36,
HDGF, KARS1, HSPE1, SCO2, DKC1, KCTD12, HLA-DRB1, NOTCH2NLA, HNRNPA1, ENO1, PROM1, MRPL15, MFSD1, ZFP36L2, CDK4, TYROBP, NSA2, RPL10A, NMI, ATP8B4, EEF1D, CCL8, DDX47, LY6E, IFIT3,
SQOR, LYZ, CCT3, NPM1, NACA4P, PTMA, RSAD2, MAT2A, EIF3L, PAPSS1, CTSB, IFITM3, SPIN4, RPS6, LAP3, TUBB, NFE2, MRC1, IFIT1, S100A8, RPL36A, RACK1, RPS18, FBXO6, HMGN1,
HSP90AB1, EBPL, CCR1, CXCL10, PPIA, MYD88, MACROH2A1, SGK1, EEF1G, GRN, CD81, RPL37A, RGL1, RPL26, CEBPA, RPLP0, CAPG, TARP, DPYSL2, MYB, GAPT, VIM, SHLD2, CSTA, RPS4X,
SET, PSMG2, CELF2, XAF1, PTGER4, EEF1B2, SORL1, PARP12, IFI35, TARBP1, NDUFB9, SNHG1, RPL31, GOLGA8H, SNHG6, DDX60, RPL22L1, IFI6, CYTL1, SNRPD2, AZU1, CCL7, CD163, CAT, FBL,
PHB2, TPSB2, MIF, NAGK, TNFSF13B, CFD, H2AC19, ITGB2, CD74, RAN, FAM216A, ANKRD28, RPS3A, MYC, UBE2L6, STAT1, LGALS9, RPL7, DDX21, CCT2, PPA1, DTX3L, RPS5, PKD1P1, ADAR,
PYCARD, RPL9, ARHGAP45, CCNA1, ARHGAP15, MPO, EGR2, TRIM22, EIF3H, RPS12, FCN1, NPC2, ARPC1B, RPS2, HERC5, ERP29, SH3BGRL, RPS24, RPS11, PNPT1, NCF1C, SELENOH, NCOA4, RPL28, ARHGEF6,
RPL35, PTDSS1, LYL1, STARD7, LMO2, CYFIP1, TASL, TFRC, MRPS21, SERBP1, IRF2BP2, SGK3, NME1, APEX1, CHSY1, SAMD9, MIR1244-3, LOC100133583, PSMA6, RNASE2, HLA-DRA, MPP1, EIF3D, RPS21, RPL22,
RPL21, RPS17, HLA-DRB3, CTSH, GLUL, TMSB10, VAMP8, RPL17, RPL15, NARS1, CD302, RPS23, RPS13, CCT6A, IGFBP7, NACA, IFITM1, IFIT2, RPS15, YBX1, HLA-G, ODC1, ACTB, PSAP, MRPL3,
ADSL, CALM2, PARK7, SLC25A6, LDHB, IARS1, RPL24, RPLP2, RPLP0P6, CXXC5, RPL12, HLA-DMA, TNFRSF1A, RPL41, RPL32, TAP1, RARS1, NHP2, RPS14P3, MT1M, MT1E, MYCBP2, PLEK, EIF3G, PRKACB,
HSD17B11, RPL18AP3, LY86, GPX1, AIF1, PLAC8, HLA-DMB, P2RY8, RPL18, MX2, KIAA0930, TOMM6, OAS3, RPL38, NT5C3A, MEST, FABP5, IRF7, EIF3E, EPSTI1, GSTP1, RPSA, CCL2, LAPTM4B, CTSL,
BST2, ANP32B, NONO, SAMHD1, CTSA, CXCL11, RCC2, PPT1, ATP6V1B2, GTF3A, IFI30, RPS26, ADAMDEC1, CXCL13, ISG15, LCP1, IFI16, CMPK2, PTMAP5, RPS19, HLA-F, PTTG1IP, HSPB1, HSPA8, SAMD9L,
ELANE, RPL4, RPL23A, NBPF15, TLR2, LOC100507625, COX6B1, IFI44, RPS8, RPL13AP6, LOC100507328, ADA, RPL7A, IFI44L, RPL34, IMPDH2, ARHGDIB, RPL3, CD14, OAS1, NOL11, TENT5A, RPL13A, SLC25A3, BZW2,
CCT7, RPL8, MX1, RPS29, CD52, SETP4, EIF4A1, RPS7, RPL19, USP18, LYSMD2, FDFT1, RPS4Y1, PIK3CD, RPL29, RPL7L1

Study: GSE30903
